# CPC006 MCF7 24H-BRD-K56411643-10.0

Organism: Homo sapiens
Source: Enrichr library LINCS L1000 Chem Pert
Set type: genes differentially expressed after treatment with a drug or compound
Resource: https://clue.io/

Up-regulated or higher (112):
AASS ABCA1 ADAM22 ADAM23 ADH5 AKAP9 AKIRIN2-AS1 AKR1A1 ALDOB AMT AMZ2 APBB2 APEH ARHGAP12 ASRGL1 ATP6V1E1 B3GALT1 BCAT2 BHLHE40 BIRC2 BLM BMP6 BNC2 BUB1 C11ORF48
C2CD5 C2orf68 CASP6 CAV2 CAV3 CBLL1 CCL25 CCND2 CCR9 CD47 CDH10 CDHR1 CEP104 CEP76 CFH CPD CRBN CROCC CSF3R CTNNAL1 CTRB2 CYP2E1 CYP2W1 DDX18 DICER1
DSG2 DTL EMILIN1 EP300 ERGIC3 ERLIN1 FAM149B1 FOXC2 GDI2 GRM1 GRN GTF2H3 H2BC4 HNRNPH2 HSPA13 IFT122 INPP5D INVS ISG20 ITGA4 ITGB3 KCNK7 KIRREL1 KRT4 LOC100170939
LOXL1 MBNL2 MISP MVB12B MYCBP NCKAP1 NOC2L NR0B2 OGFOD1 PDGFRA PKP3 PLCE1 PMM2 PNP PPARG PROS1 PTK2B PTN RAD50 RPAP1 SH3BP5 SPACA9 SPATA6 SYNGR3 TAF1A
TAFAZZIN TFDP2 TLCD3A TMEM258 TRAP1 UBQLN2 USP14 VAMP2 VPS26C ZC3H7B ZNF783 ZNHIT2

Down-regulated or lower (94):
- GUCY1A2 (guanylate cyclase 1 soluble subunit alpha 2)
- SACK1E (scaffolding CK1 anchoring protein E)
- ETF1 (eukaryotic translation termination factor 1)
- ANO10 (anoctamin 10)
- RBPJ (recombination signal binding protein for immunoglobulin kappa J region)
- CD7 (CD7 molecule)
- GM2A (ganglioside GM2 activator)
- BCL6 (BCL6 transcription repressor)
- CNOT3 (CCR4-NOT transcription complex subunit 3)
- SMC4 (structural maintenance of chromosomes 4)
- LSM14A (LSM14A mRNA processing body assembly factor)
- BCAR3 (BCAR3 adaptor protein, NSP family member)
- GAS7 (growth arrest specific 7)
- SATB1 (SATB homeobox 1)
- ATIC (5-aminoimidazole-4-carboxamide ribonucleotide formyltransferase/IMP cyclohydrolase)
- NRSN2 (neurensin 2)
- ANKRD36BP2 (ankyrin repeat domain 36B pseudogene 2)
- CES3 (carboxylesterase 3)
- CYP2C9 (cytochrome P450 family 2 subfamily C member 9)
- CPNE3 (copine 3)
- CCDC91 (coiled-coil domain containing 91)
- GNPAT (glyceronephosphate O-acyltransferase)
- TRAM2 (translocation associated membrane protein 2)
- CNOT8 (CCR4-NOT transcription complex subunit 8)
- PPFIBP2 (PPFIB scaffold protein 2)
- TCFL5 (transcription factor like 5)
- MAPK9 (mitogen-activated protein kinase 9)
- H3-3B (H3.3 histone B)
- NRIP3 (nuclear receptor interacting protein 3)
- DUSP14 (dual specificity phosphatase 14)
- GFI1B (growth factor independent 1B transcriptional repressor)
- ADAM3A (ADAM metallopeptidase domain 3A (pseudogene))
- NPY (neuropeptide Y)
- GPX7 (glutathione peroxidase 7)
- DCAKD (dephospho-CoA kinase domain containing)
- ACOX1 (acyl-CoA oxidase 1)
- TMEM109 (transmembrane protein 109)
- ATXN2L (ataxin 2 like)
- CREBBP (CREB binding lysine acetyltransferase)
- AKAP13 (A-kinase anchoring protein 13)
- FLAD1 (flavin adenine dinucleotide synthetase 1)
- DNAJA2 (DnaJ heat shock protein family (Hsp40) member A2)
- IL1R1 (interleukin 1 receptor type 1)
- ADAMTS7 (ADAM metallopeptidase with thrombospondin type 1 motif 7)
- NUP133 (nucleoporin 133)
- KNG1 (kininogen 1)
- FLJ11292
- ARL1 (ARF like GTPase 1)
- YRDC (yrdC N6-threonylcarbamoyltransferase domain containing)
- CD53 (CD53 molecule)
- MYL9 (myosin light chain 9)
- NET1 (neuroepithelial cell transforming 1)
- AMD1 (adenosylmethionine decarboxylase 1)
- ARHGAP26 (Rho GTPase activating protein 26)
- PVR (PVR cell adhesion molecule)
- STAT5B (signal transducer and activator of transcription 5B)
- PKIG (cAMP-dependent protein kinase inhibitor gamma)
- ADGRG1 (adhesion G protein-coupled receptor G1)
- NR2E3 (nuclear receptor subfamily 2 group E member 3)
- PAK4 (p21 (RAC1) activated kinase 4)
- TACC2 (transforming acidic coiled-coil containing protein 2)
- CELA2B (chymotrypsin like elastase 2B)
- GABBR1 (gamma-aminobutyric acid type B receptor subunit 1)
- ATP9A (ATPase phospholipid transporting 9A)
- IL22RA1 (interleukin 22 receptor subunit alpha 1)
- ACTB (actin beta)
- IFI44L (interferon induced protein 44 like)
- ABCG1 (ATP binding cassette subfamily G member 1)
- ATP2A3 (ATPase sarcoplasmic/endoplasmic reticulum Ca2+ transporting 3)
- CREBZF (CREB/ATF bZIP transcription factor)
- LSR (lipolysis stimulated lipoprotein receptor)
- GYPA (glycophorin A (MNS blood group))
- ADAM5 (ADAM metallopeptidase domain 5 (pseudogene))
- DYNLL1 (dynein light chain LC8-type 1)
- AFF1 (ALF transcription elongation factor 1)
- DYRK2 (dual specificity tyrosine phosphorylation regulated kinase 2)
- CD6 (CD6 molecule)
- BABAM2 (BRISC and BRCA1 A complex member 2)
- PPIA (peptidylprolyl isomerase A)
- DUSP3 (dual specificity phosphatase 3)
- CNOT4 (CCR4-NOT transcription complex subunit 4)
- WIPF2 (WAS/WASL interacting protein family member 2)
- ARL6IP4 (ARF like GTPase 6 interacting protein 4)
- CD164 (CD164 molecule)
- FGF18 (fibroblast growth factor 18)
- ZNF274 (zinc finger protein 274)
- EED (embryonic ectoderm development)
- CAPNS1 (calpain small subunit 1)
- H4C4 (H4 clustered histone 4)
- FOLH1 (folate hydrolase 1)
- IRF5 (interferon regulatory factor 5)
- AASDHPPT (aminoadipate-semialdehyde dehydrogenase-phosphopantetheinyl transferase)
- NENF (neudesin neurotrophic factor)
- NALF2 (NALCN channel auxiliary factor 2)
